Gene set: Bendamustine_SNU-1
Species: Homo sapiens
Database: Harmonizome dataset Tahoe Therapeutics Tahoe 100M Perturbation Atlas
Description: Bendamustine perturbation in SNU-1 cell line (Tahoe Therapeutics)
Set type: drug perturbation
Association: gene-drug perturbation associations by differential expression of gene following drug perturbation
Measurement: gene expression by RNA-seq

Increased expression (100):
HSPA5, TMSB4X, ERO1A, ITGB1, PRELID2, ADAM10, PGK1, NAMPT, CAMTA1, DSCAM, FLNB, KDM3A, ZNF292, RBM39, GARS1, NPM1, HSP90B1, EEF1A1, NCKAP1, TXNRD1, EIF4A2, CDC73, AHNAK, BNIP3L, IMMP2L,
NFAT5, LOC112694756, B2M, GSK3B, SMYD3, ZFAND3, EGFR, S100A6, ANK2, ECT2, CRIM1, LDHA, EXT1, EZR, ENOX1, SQSTM1, RTN4, PDE4D, MINDY2, GOLGA4, PPP2R2A, PNISR, PYGB, HSPA9, ADAM9,
YWHAE, ZBTB20, PTK2, CSDE1, ENO1, NUP58, TTC3, HSP90AB1, CCNL1, PHF3, EEF2, UBR5, CDC42BPA, QKI, PCBP2, ROCK1, HDLBP, RPL12, DYRK1A, TBC1D5, TM9SF3, NBAS, SMNDC1, RNF145, VCL,
PTBP2, CTNNA1, MATR3, HSPA8, OGA, ZNF217, ELOVL5, LUC7L2, NCEH1, ZFC3H1, EIF4B, SREBF2, ASXL1, CORO1C, RPL11, RPL13A, TNPO1, TOP2B, BTBD9, XPO1, CEP95, CTNNB1, ACTR3, UBQLN1, BTAF1

Decreased expression (100):
GAPDH, PDE4B, BMP10, CITED2, PTMA, MKI67, CENPF, B3GALT1, SMC4, RBMS3, FOXP1, RPS8, DIAPH3, NAV2, TOP2A, LOC102724023, DEK, HDAC9, HSPB1, CPED1, HMGB1, GSE1, ASPM, HSP90AA1, TJP1,
PPDPF, ATN1, TANC2, DLG1, TPX2, ALDH1A2, IGF2, PHLDA1, ASH1L, NPAS2, ARL4C, TAF15, HJURP, KPNB1, CUX1, RFC3, PDE7B, CKAP2, RIPK2, FUS, RPLP1, KIF14, ZMIZ1, AFG2A, NUCKS1,
GLI2, CENPE, RPS10, EMP3, EPS8, PHACTR4, ACTN4, AEBP2, SYNE2, GLI3, RRM2, GPHN, MT2A, SCLT1, EXOC2, CCND1, RPL34, ITGA10, SYDE1, ZNF609, CYB5B, RPS11, SGO2, KIF18B, TUBB4B,
GTSE1, HSPH1, TLE5, MAPK1IP1L, MTCL2, FOXA2, GATAD2A, RAB7A, RPL8, MTHFD1L, SON, ATAD2, CIP2A, ANLN, CHD1L, MAP1LC3B, RBM3, RPS15, RPL35A, MYADM, DENND5B, ONECUT2, PRR11, NEBL, IRX2
